Organism: Homo sapiens
Source: CM4AI KOLF21J CRISPRi Gene Perturbation Atlas, Harmonizome

Up-regulated genes (242):
MST1R FBXL8 DNAAF8 CIB4 ARGFX TPSG1 CHRND UBB CFAP97D1 GPR21 GPR150 ANO6 ASPA MEIS1 RSPO2 SPINT3 MS4A6E MPPED1 MUC19 CD177 SPNS2 C16orf95 SHOC1 FAM177B PTK6
MYH6 NUTM2B BTNL9 TMPRSS12 STARD6 SLC28A1 HMGCS2 RNPEPL1 CDON LY86 TREM1 FCMR DDX4 C1QTNF9B SPDYE4 PNOC CPO GBA3 SPINK9 PTH1R ITGB3 DEFB131B PDE6C PTPN22 ITPK1
C11orf87 ADAM20 HEY1 MYO1G RS1 PTGFR DLGAP3 TGM7 PRPF31 MAPKAP1 ADAM19 CCR8 ZNF669 MUC1 IRAK1 VAV1 NIBAN1 NAA11 NR1I2 PODN PTPRQ GRAP2 ANKRD33 THTPA C8orf89
GPRC5D ASCL2 ASH1L FBXO28 WNT3A TRAPPC3 SH3TC2 TRIM15 WDR97 ARHGAP12 IL23A TMEM176B GRM1 CSTL1 CLCNKB BHMT2 ZNF324B CAMK2B ZC3H11B LRIT3 REPIN1 MORF4L1 FAU FCN3 G6PC1
IFIT1B RAB41 H3-5 KCNC2 GPANK1 ADAM18 RLN3 SCGB1A1 TIMM13 FMOD HGD LTA SLC22A9 TBC1D22B NUDT4B SLC11A1 EPPIN SMPX C13orf46 SPEM2 FAM131C TRIM55 CSF1R SLC26A7 CDHR5
ENPP6 TMPRSS5 IL31RA OR52K2 DENND3 LRRFIP1 SERPINB8 KIAA1755 PSMB7 POTEA IL1RN AGAP5 HEBP1 NPIPB8 LPAR5 ATP8B1 MEIOSIN PSG3 MESP1 ZSCAN20 SUCLG2 PLAAT2 FLRT3 OSR2 WWP1
CSF1 GPR149 MILR1 ETV3L PARPBP IFITM10 ALPG ZNF728 EHF CRB1 PLEKHG7 SPAG8 OLFML1 DDHD1 CD80 PAPOLB AGBL5 MS4A13 RGS11 CXorf58 TMPRSS11D KCTD12 TMEM169 SGPP2 IL18R1
SUN3 FAM178B RGS8 TEX48 LENEP MADCAM1 PCDHB6 FERMT3 TNRC6B HPRT1 KLRC2 RBIS ARHGAP27 CLEC4F HRH4 C5orf46 LRRC31 PRPH2 DAPL1 ANKRD30A HHIPL2 CARNS1 ZNRF3 LDLRAD2 KLK12
PSMA8 RANBP6 PDYN TMPRSS7 FAM167B NR1I3 AQP4 AMDHD2 ZNF705A GCOM1 DQX1 CSNK2A3 ZSCAN12 CARD14 PLGLB1 ICAM2 MT1G PLCH2 GNB2 U2SURP FAM180B SRP19 ITPKA NOTCH2NLB PCDHGB2
LINGO3 POLR2E ZNF575 FPR1 ARMC12 KLHL6 LRRC75A WFDC8 TLX2 MIP SP140L AGR2 SERPINA11 TSSK6 ADTRP B3GALT2 TMEM191C

Silenced gene: USP6NL
